Genes Down-Regulated In Expression In 9 Wk TIF-IA KO HD Mice GSE29647
Mus musculus, Enrichr library HDSigDB Mouse 2021

Study: GSE29647
Set type: gene signatures collected for Huntington's disease research
Resource: https://www.hdinhd.org/

Genes (411):
Mapkap1, Magee1, Cd163, Prdx2, Myo18a, Rfx5, Mlec, Slc12a6, Tram1l1, Lpin2, Scap, Hlf, Ndufs4, Actn1, Stat3, Gpd1, Ankrd17, Myo5a, Rap2b, Slc25a29, Pcyox1, Mllt11, Tmub2, Rbbp6, Slc25a33,
Atxn7l3b, Ccdc28a, Erg28, Clock, Hexim1, Mcm3ap, Itm2c, Slc25a5, Kat2a, Cyb5r4, Atp6v0d1, Rab40c, Arf3, Adora1, G3bp2, Pip4k2c, Rnf44, Lgi1, Otulinl, Add1, Tdrd7, Myo9a, Uchl1, Bcas3, Slc41a1,
Grm8, Syvn1, Tnrc6c, Epha7, Erich3, Otud5, Msl1, Adam23, Krt10, Slc4a4, Sgk3, Isyna1, Mdh1, Kmt2e, Tmem132a, Ahcy, Chgb, Hdac6, Sfxn1, Chst15, Clstn3, Armcx5, Fech, Lrrc61, Atp2a2,
Cdk7, Nprl2, Myl12b, Tdrp, Srrt, Tmem185a, Mbp, Trim11, Chst1, Got1, Celf1, Anxa6, Fhit, Abca3, Atf6, Anxa7, Mad1l1, Myl6, Gpx6, Mme, Acvr1b, Mef2d, Pcsk7, Syne1, Scamp1,
Rab3b, Mapre3, Snca, Ccng2, Crip2, Ndufa10, Ptpn9, Atp6v1e1, Klhl22, Gabarapl1, Zc3h11a, Limch1, Actn2, Foxo1, Rnf111, Adcy3, Brinp1, Cd47, Tuba4a, Gcnt2, Mest, Ccm2, Cdadc1, Srr, Trak1,
Apbb3, Fstl1, Retreg2, Prkacb, Gmcl1, Erc1, Nlgn2, Slc25a11, Sort1, Neto1, Akt2, Tvp23a, Med1, Doc2b, Kifap3, Sdc3, Bcl2l1, Wnt5b, Ambra1, Tbc1d8, Sirpa, Vps26b, Hip1, Ssbp2, Pnpla6,
Map3k12, Ncam2, Plekha6, Tfb1m, Amz2, Slc44a1, Ace, Snd1, Cdc50a, Rai1, Cdc42ep3, Ap3m2, Sun1, Meis2, Rusc1, Il34, Crebrf, Cyb561, Ppfia4, Pard3, Herc1, Mvd, Rgs4, Hmbs, Erf,
Spint1, Abcc5, Ndrg4, Wfs1, Siae, Pacs1, Higd2a, Mphosph9, Slc35b4, St8sia3, Zmynd8, Cox7c, Man1a2, Vps29, Il17rc, Gpatch8, Mapk1, Ep400, Cyrib, Pfkl, Rerg, Map2k4, Cnnm2, Sfxn4, Kdm1a,
Gon4l, Mbtps1, Dclk1, Ube4b, Rem2, Sec14l1, Mrtfa, Syn1, Camkk2, Hlcs, Plekha5, Ephx1, Gria1, Zyg11b, Sc5d, Arpp19, Mxd4, Clptm1, Rps6ka2, Slc9a1, Fbxl20, Ptbp3, Camk1d, Tef, Myt1l,
Cdc42se2, Tug1, Ube2g2, Capn15, Tnrc6a, Arhgef12, Dcp1a, Smg5, Nmt1, Mknk2, Slc38a10, Gucy1a1, Ccnd2, Pcdhb18, Lmf1, Ndst1, Pi4ka, Norad, Ptprj, Mtpn, Calr, Pgam2, Elmo2, Cbr3, Smpd3,
Usp48, Spon1, Pld3, Galnt2, Adcy9, Chka, Pde7a, Rabep1, Gba2, Ryr3, Ppp1r2, Ndfip2, Hdlbp, Gdpd5, Gga2, Nisch, Abi3bp, Rasl11b, Gmpr, Tmem35a, Adam17, Rhobtb2, Actr10, Mlx, Pik3r4,
Lmo2, Arhgap6, Adam11, Osbpl2, Gtpbp2, Tgs1, Nip7, Dnajb4, Ift140, Kmt2a, Nap1l1, Large1, Ccsap, Eepd1, Canx, Psen1, Clasp1, Rab15, Ccar2, Ankrd46, Syt11, Grik5, Abcb9, Trappc12, Apex1,
Nrde2, Cdhr1, Adam9, Tmed1, Dut, Zfr2, Mecp2, Napa, Ehbp1l1, Dnajc13, Fam131a, Desi2, Abl1, Rpl22l1, Col6a1, Kcnd2, Agrn, Cmya5, Lrrk2, Wdr33, Ctdspl, Xiap, Kcnip2, Uhmk1, Sbno1,
Mansc1, Tollip, Ulk2, Cdh9, Ddit4l, Cbx6, Ogt, Bcl11a, Sec16a, Musk, Plcb1, Dip2b, Armcx2, Per3, Nfs1, Kif17, Wnt2, Ypel5, Eml6, Plcl2, Nudt16l1, Ryr1, Eif4e3, Cnot6, Rhbdl3,
Dolk, Epdr1, Cadm1, Slc25a22, Rnf112, Evpl, Azi2, Mapre1, Tm9sf2, Rere, Dpysl4, Ewsr1, S100pbp, Dhx57, Erlec1, Asb6, Usp2, Glg1, Rrn3, Scrn3, Pnpo, Fxyd2, Rtl8a, Sfxn3, Tnfrsf21,
Dhrs3, Lyst, Ctsb, Lancl1, Cry2, Ints6, Synpo, Usp20, Nav2, Sptbn2, Rbm28, Rnf146, Gspt2, Rarb, Gpr155, Son, Pde4dip, Gpr83, Rab11b, Sun2, Ghitm, Atp13a2, Camkk1, Arhgef3, Wbp1l,
Osbp, Foxo3, Sesn1, Oaz2, Gpsm1, Cdip1, Elapor1, Syngr1, Scn3b, Scg5, Sec24b
